Organism: Homo sapiens
Source: Enrichr library RNAseq Automatic GEO Signatures Human
Set type: genes differentially expressed between conditions of a GEO RNA-seq study

Up-regulated or higher (250):
ABCA2, ABCA7, ABCC10, ABR, AC009237.8, ADGRG1, ALG12, AMDHD1, ANKRD52, AP2A1, ARHGAP1, ARHGEF18, ARPIN, ATF6B, ATG9A, ATP2C2, ATXN2L, BCL9, BRPF3, CAD, CAMTA2, CAPN1, CARD14, CARM1, CASKIN1,
CASZ1, CCDC97, CD276, CDAN1, CDC42BPG, CDH1, CELSR1, CELSR2, CHAF1A, CLK2, CLPTM1, CNOT3, COL17A1, COL5A3, COXFA4L2, CPLANE2, CPSF7, CROCCP2, DDR1, DHPS, DIDO1, DNAJC11, DNM2, DNMT1, DOCK6,
DOLPP1, DTX2, DTX2P1, EFS, EHBP1L1, EPHB3, ESRP2, FAM193A, FANCE, FAT2, FBRS, FBXL18, FBXL8, FBXO41, FERMT1, FGD1, FGF11, FHIP2B, FLRT1, FOXN1, GBF1, GTF2IP20, GTF3C1, GYS1, HECTD3,
HOXC10, HOXC13, HPS1, HPS4, INCENP, INPP5J, IQCE, IRF5, KATNB1, KCTD13, KCTD15, KDM4A, KHSRP, KLHL25, KLK13, KMT2B, KREMEN1, LAMA5, LDLRAP1, LLGL1, LPAR5, LRRC14, LTB4R2, LZTS2, MAML1,
MAN1C1, MAP4, MAPK7, MAPT, MARK2, MAU2, MBD6, MBOAT7, MDC1, MED22, MED24, MEN1, MINK1, MMP14, MST1R, MT-ND5, MTSS2, NAB2, NATD1, NCDN, NCOR2, NDOR1, NDST1, NECTIN1, NEO1,
NEURL4, NFE2L1, NKIRAS2, NLRX1, NMT1, NOTCH1, NOTCH3, NXPH4, NYNRIN, OLFM2, PANK4, PAQR4, PCDHGA10, PCDHGB5, PCNX3, PFAS, PHF12, PHRF1, PIAS3, PIAS4, PIK3R2, PITPNM3, PKD1, PLAU, PLBD2,
PLCG1, PLCH2, PLEKHG5, PLXNB1, PLXNB2, PLXNB3, POLR2A, POM121, POU3F1, PPARD, PPP1R10, PPP2R5D, PRICKLE3, PRKACA, PROM2, PRR12, PRRC2A, PTPN23, PTPRF, PYGO2, RAB11FIP3, RARG, RAVER1, REPIN1, RNF225,
RP11-5A19.5, RPAP1, RPL7AP64, SBF1, SCAF4, SCAP, SEMA3F, SEMA4B, SEMA4C, SEPTIN5, SF3A1, SGSH, SIDT2, SIGMAR1, SIPA1L3, SLC22A20P, SLC35A4, SLC38A7, SLC6A9, SMG5, SMPD4, SNX15, SPTBN2, SREBF2, SUFU,
SYNGAP1, TAF6, TAOK2, TBC1D10A, TBC1D9B, TECPR1, TEX261, THEM6, TLN1, TMCC3, TMEM185A, TNK1, TNPO2, TOP3B, TP53, TRAF7, TRIM14, TRIM65, TRPM4, TSC2, TSPAN9, TTC22, TTLL12, TUBGCP6, TXLNA,
U47924.6, UBAP2, UBAP2L, UBE2O, UNC119, UNK, UPF1, USP19, WDR81, WIZ, WRAP73, ZDHHC8, ZFP64, ZNF142, ZNF213, ZNF250, ZNF282, ZNF512B, ZNF526, ZNF550, ZNF574, ZNF646, ZNF746, ZNF785, ZSWIM8

Down-regulated or lower (250):
A4GALT, ABCC9, AC110615.1, ACKR1, ADGRG3, AGTR1, AIF1L, AK6, AKR1B1, AKR1C1, ALCAM, ALDH1A2, AMIGO2, ANGPTL5, ANK2, ANKRD10, APOD, APOLD1, ATG4A, ATG5, ATP1B1, ATP5F1E, ATP5MK, ATP5PB, ATP6V0E1,
ATXN10, BAG2, BICC1, BLOC1S2, BMX, BRK1, BST2, CA5B, CALD1, CAMTA1, CAVIN2, CCDC69, CCN2, CCT8P1, CD59, CD79B, CD93, CDH19, CELF2, CEP70, CETN2, CFAP36, CFH, CGRRF1, COMMD6,
COX16, COX6C, COX7A2, COX7C, COXFA4, CRYAB, CTSZ, DAD1, DCLK1, DGKG, DPY30, DPYSL2, DRG1, DSTN, DTWD1, DYNC2LI1, ECRG4, ECSCR, EEF1A1, EIF3E, EMCN, ERH, ESD, FABP3, FAM107A,
FAM204A, FKBP1A, FLOT1, FOXP1, FTH1, FUNDC2, FXYD1, GABARAPL1, GLIPR2, GLUL, GMNN, GNAQ, GNG10, GNG11, GPBP1, GPC3, GPR183, GSN, GTF2H5, GYPC, H2AZ1, H3-3B, H4C9, HEY1, HMGN1,
HMGN2, HMGN3, HOPX, HSBP1, HSD17B11, HSPB2, IFTAP, IGFBP6, IL3RA, ISCU, ITGB1BP1, JAZF1, KGD4, KLF2, LAMTOR5, LDHB, LIX1L, LPAR1, LRRC70, LSM5, MCTS1, METTL5, MGP, MICOS10, MMGT1,
MMP7, MRFAP1, MRPL39, MRPL47, MS4A7, MT1F, MT1X, MT2A, MYL12B, MYL6, MYOCD, NAP1L1, NBDY, NDUFAB1, NDUFAF4, NDUFS4, NDUFV2, NFIA, NFIB, NGLY1, NNMT, NOSTRIN, NOVA1, NPM1, NUDT4,
OSTC, OVOS2P, PARK7, PCCA, PDK4, PELI2, PET117, PFDN4, PIGB, PLAC9, PMP22, POMP, PPA2, PPP2R3C, PSMA2, PSMA3, RBM34, RBPMS, RBX1, REEP1, RERGL, RGCC, RGS2, RGS22, RHOU,
RNF130, RNF139, RNF152, RP11-408P14.1, RP11-437B10.1, RPF1, RPL22, RPL23AP82, RPL7, RPS23, RPS3A, RSL24D1, RTN4, RYR3, S100A6, SAP18, SCN9A, SDC2, SEC61B, SEC61G, SERP2, SERPINA1, SERPINB1, SF3B6, SGK1,
SH3BGRL2, SKP1, SLC25A33, SLIRP, SMIM10, SNRPB2, SNRPE, SNRPG, SOCS2, SOX17, SRGN, SRI, SRP14, SS18L2, ST6GALNAC3, STXBP6, SUB1, SUMO1, SYNJ2BP-COX16, SYTL4, TAMALIN, TBC1D1, TCEAL7, TDRD10, TFCP2L1,
THEMIS2, TIMM17A, TIMM9, TIMP3, TM4SF1, TMEM14B, TMEM273, TMEM35B, TMSB4X, TRIAP1, TSC22D1, TSC22D3, UBE2D2, UQCRB, UQCRFS1, UQCRH, VAMP3, VBP1, VIL1, VIM, VMP1, VPS29, WNT11, YWHAE, ZMAT2

Set: Hs Lesional Nonlesional Skin GSE155176 5
Study: GSE155176
